strychnine-hcl
Homo sapiens, Harmonizome dataset LINCS L1000 CMAP Chemical Perturbation Consensus Signatures

Set type: small molecule perturbation
Association: gene-small molecule associations by differential expression of gene following small molecule perturbation
Measurement: gene expression by L1000 assay

Increased expression (350):
RASSF1, NFATC4, SOX2, PRKCH, AXIN1, MT2A, PLA2G2E, WHR1, RGSL1, EPS8, AGPAT4, MT1X, USB1, INPP1, PCDHGA9, GLUD1, CEP57, TPD52L2, ANKRA2, SLCO1A2, ENPEP, RASGRP3, LALBA, SUPV3L1, MCOLN3,
PMFBP1, ZNF350, AP2S1, ACP6, BIRC2, ERCC4, ZNF419, ERO1A, VEGFD, ZNF550, NUDT13, RBM34, CTAGE9, IL1RAPL2, NR1H2, CD101, IFNG, GNAI1, QSOX1, RER1, SMIM7, ABCB4, PTPRG, FAM53B, TBX1,
CTNND1, CCR4, TEX41, E2F2, MAF, KCNMB3, TAF1D, NXPH4, CADM3-AS1, CD81, OR6A2, OTUB1, SEC14L5, CCNL2, NPRL2, ADCY6, LINC00588, ZNF85, COPS7B, CCNE2, APOLD1, NPIPA1, IL9, USP33, CD36,
NEO1, EML2, ERCC8, EVX1, SNAP25, HNRNPA1, FMO4, CA14, WWP1, GGA1, SP140, LGALS13, YAP1, HEXA, DHCR24, ZNF665, NCF4, MED17, ZNF606, EIF3D, MOG, LAMB2, DYNC2H1, MCOLN1, FGF23,
EPX, ZNF557, SOX5, CSN1S1, MXI1, PLA2G10, MT1HL1, SLC17A4, TMC7, VPS13B, THAP10, HSD17B3, PEX2, FLT1, ZNF23, CD9, BCL6, NUSAP1, CALCB, LYST, TENT5C, AMPD2, ZNF304, ELP1, HPS1,
CSNK2B, CD40, PRAMEF10, RAPGEF4, ZNF446, ZNF335, ZNF250, ROBO1, MRE11, DCAF11, SLC6A13, PRAMEF12, FAM30A, GOLGA5, MT1H, COPG1, PROX1, GPR87, CHRNB3, ISOC2, PTPRM, PIK3CA, TXNL4B, CYB561D2, PPCDC,
GLUD2, HNRNPL, UGT2B28, HFE, TRIM17, MYLIP, ETS1, NKX2-2, CYP27A1, SMG9, PTPN14, SYN3, TMEM87A, CCL1, ALG13, ATOSB, LECT2, MLYCD, ZNF112, RASSF9, TRIO, USP16, TARP, KIF1A, FASTKD5,
SLC43A1, ADCYAP1, DNAJC15, BAG6, FMO3, SIRT6, ADH1C, ZNF571, KIR2DL1, PSG3, COL21A1, ZNF281, ABCB1, MOBP, GPRC5D, IL10, DUSP22, ZFAND3, PHKA2, RNF146, SRSF5, DLK1, TRIM48, CCL15, PLA2G4C,
IFI27, ZBTB10, ZNF280D, MTMR2, DAP, PCDH17, PDK4, AFG3L2, CNN3, IRF4, CUTA, RGS6, OTC, ZNF134, ZNF544, PDE8A, STAB1, ROS1, RANBP9, SMPDL3A, AIM2, CALCRL, ADGRL4, CLEC3B, OPN1SW,
NPL, MTNR1A, UBE2I, AADAC, UST, STAB2, BBS4, ARSL, CLIC1, EVL, SLC15A3, ASPH, INCENP, MAN2A2, FANCA, GALNT12, GBE1, PTOV1, AKAP12, HABP4, RNF128, CRB1, SLC30A3, LINC00623, LPXN,
GALR3, REV3L, PECR, TSHZ2, SPINT3, CSN3, GJB1, NR5A1, CFDP1, ARHGEF40, BBS10, CD320, ZNF473, RAB8B, OR12D3, FTL, ZNF140, GOLM1, WDR70, GJC1, RNPEP, TM6SF1, PKD1P1, PF4V1, TP63,
TYMS, CDC14B, SLC25A1, AHNAK, HLA-A, SH3GLB1, AIRE, ENDOD1, PRR5, MC2R, SLC34A1, ANXA2, CAV2, PLAG1, TRHR, LRIG2, PRRG1, PGAP2, OR2S2, NKAPD1, KANSL2, WDR59, SLC12A2, MSL2, CEP192,
SLC5A7, KIR3DL3, KMT2A, DPP3, CEP164, DXO, PARP6, TEX10, UGT2A3, CLEC2D, PACSIN2, DYNC2LI1, MOSPD2, JRKL, TEX15, ZNF83, PANX1, FEM1C, SLC25A38, MCCC1, FZD4, TLL2, SYF2, DNAJB4, ZNF580,
ERI2, UQCRC1, NDUFA10, ORAI3, CROCCP2, CLEC5A, FGFR2, ZNF432, FBXL6, CD80, FUT8, BCL2A1, NAE1, AGO2, ABCC9, RPS6KA6, PNPLA2, CD86, PSME3IP1, KDM6A, MNAT1, PCNT, DMWD, PAXBP1, BTN2A3P

Decreased expression (318):
TICAM1, MAP7, TTC39A, EGF, MOK, MYOD1, DEFA6, IFNAR2, TDRKH, NALF1, CCDC186, C5AR2, RHEBP1, SPEG, SLITRK5, PSORS1C2, WFDC1, TBXT, RMND5B, MFHAS1, CAND2, GSTM3, PODXL, TNFRSF1A, PROM1,
UMOD, REEP1, ARPP21, SLC12A1, SMPD3, CHD3, IL36G, RASL11B, TRAT1, CLDN4, SLC12A3, VCX2, OSM, P2RX1, LAGE3, ERC1, CX3CL1, C1orf116, ZC2HC1C, CASP10, ARHGAP4, ADCY9, SPTBN4, LCP1, SLC66A2,
MC4R, POM121L2, PPIC, HOXC13, EDNRA, PHB1, WDR77, PSIP1, TGM1, MAGEB3, IFT140, CD4, FAF2, PTH1R, LPCAT3, RGS7, PRKCB, FBXL14, PPIA, POLD2, VAMP8, SLC14A1, SAMD14, CAMKMT, ESPN,
IMPA2, HIC2, TUBGCP3, PRLR, PKNOX2, RAP1GAP2, LCP2, SULT2B1, SMAD9, GNB3, NCOA3, LTB, ARHGEF4, CPVL, SLC25A44, ATP5MC1, CNTRL, SIRT3, CACNA1G, RIBC2, GNPTAB, IRAK1, PEX5, NBR2, CLSTN2,
IREB2, CYP2A13, ABCA7, FES, USP39, SPOP, GKN1, NDUFS1, SEMA6C, ITGA8, STUM, IL32, RAB15, GAL3ST4, MSL3, DNAI1, TRMT44, CD47, CSF3, SLC15A2, PLEKHS1, VASH2, KCNMB1, DEDD, SPEF1,
DENND2D, CGA, OPN3, COPS7A, PTGES, ALKBH4, MEA1, VIPR2, GNB5, PITX2, TM9SF2, RIMS3, RFC5, ATAD5, SUMO4, COXFA4, TKTL1, BIRC7, NT5C2, ANKRD26, CASP7, ADARB2, GNA15, FLRT2, HOXA6,
PFN2, RPL17, CFL1, NEURL1, LMAN1L, SLC10A2, PLCB3, CAPZA1, FSCN2, IL1A, ITGB1BP1, AGER, LRP8, CIAO1, ALOX12B, ATP6V1F, RAMP3, GABRG3, DNAH6, CA12, CWH43, CYCS, KLK11, YTHDF1, NFU1,
ATP5F1E, MN1, CPAP, RPL41, TRAPPC3, CIAPIN1, IFT57, UBP1, SLC15A1, CYRIA, SFXN1, CLCNKB, CBFA2T3, CELA2B, NPPB, GCGR, RUNX2, MORN1, SELL, HOMER2, PDIA2, CHCHD3, RUBCNL, ARHGAP21, SART3,
SOD3, RAB7A, PALLD, DSC2, OPRK1, ACOX1, HDHD3, HOXB13, NAA11, CFAP45, RAB25, SSTR2, EPHB6, SIK1, EFNB2, N4BP1, NFKB2, LRRC59, CTNND2, HAAO, WDR7, TUSC2, MGAT2, NDUFB2-AS1, COL4A6,
GPRC5C, CCN2, NPR1, ABCG1, CNGB1, ARL5A, TSPAN9, NONO, PNMA3, UNC13A, RPL37A, RPL22, PRMT8, ATF6, BEND5, IL36RN, SOD2, PRSS53, TFAP2C, FRMPD4, DUS1L, SERPINB9, KIF20B, FANCC, PRKCG,
MAN1C1, SLC3A1, LDLRAD4, LOC283683, NDUFB2, CA3, SOCS3, DDIT3, LRRC61, KCNA5, GRIK1, TNIP1, CCDC30, LEF1, RPS14P3, LOC730101, OGG1, GTF3C2, ANTXR1, KCNK7, TPI1, MSC, NPPA, TJP3, HUS1,
FKBP1A, SMAD4, UBE2B, POLR1C, TLR7, NSF, PHB2, C14orf93, REPIN1, CRLF2, RPL27A, RPS23, SPTBN2, ATP4B, SLC25A3, MRPL9, F11R, MORF4L2, ALOXE3, CD2AP, IL36A, P2RY10, RPL32, VAPB, CLDN14,
SLC66A1, MPRIP, AK2, FAM107A, CSRNP3, ARL1, ARMC8, KRT4, LINC01565, DLEU1, USP2, ARID3A, ARL4D, TUBA4B, RAG1, TBC1D1, NDUFA5, BCL11B
